Organism: Homo sapiens
Source: Harmonizome dataset NIBR DRUG-seq U2OS MoA Box Gene Expression Profiles
Set type: drug perturbation
Association: gene-drug perturbation associations by differential expression of gene following drug perturbation
Measurement: gene expression by RNA-seq

Increased expression (39):
GAPDH RPL28 TRAP1 RRP9 PQBP1 MYL9 RPL18 TMEM9 TIMP1 PPIB RPL18A RPL37A RPS15 LSM7 TMEM258 TBCB VPS28 RPS5 HSPB1 RPL8 MYL6 CST3 PPDPF PAFAH1B3 COX8A
PRDX2 RPS15A BAG6 IFITM3 RPS9 ASL HSD17B10 ATP5F1D C12orf57 NDUFA11 SNRPB FES ZNF316 UBB

Decreased expression (20):
TARDBP, TUBB6, TMEM33, EXOC5, SFMBT1, C12orf75, BLMH, TPT1, USP21, RAB6A, DHRS2, SH3BP5, SND1, PRAME, GLI2, ANXA5, ACO1, BOD1, LRRC37B, ZNHIT3

Set: BD-85-GY20_10uM
Dose=10uM, 3-Benzyl-7-hydroxy-4-methyl-2H-chromen-2-one, 17beta-Hydroxysteroid Dehydrogenase Type 3 (17beta-HSD3) Inhibitors targeting HSD17B3 (Novartis, 5338538)
Link: https://pubchem.ncbi.nlm.nih.gov/compound/5338538
